Gene set: BIX 01294
Species: Homo sapiens
Database: Harmonizome dataset DeepCoverMOA Drug Mechanisms of Action
Link: https://pubchem.ncbi.nlm.nih.gov/compound/46945860
Set type: drug perturbation
Association: gene-small molecule associations by differential expression of gene following small molecule perturbation
Measurement: protein expression by mass spectrometry

High expression (98):
F10, NDFIP1, F5, APOB, TMEM59, NCOA4, APOE, ITM2B, SERPINE1, APLP2, TNFRSF10D, AREG, FN1, FOSB, HBA1, JUN, NDFIP2, TMEM248, PSAP, CLDND1, MAP1LC3B2, TAX1BP1, SPINT2, TNFRSF10B, NBR1,
PCSK9, GINM1, SQSTM1, ITM2C, SDC4, CLU, TNFRSF21, LRP10, GJB3, APP, OSMR, LTBR, TNFRSF12A, IFNGR1, ADIPOR1, ADM, PTP4A1, RNF130, BTBD3, HRH1, TFPI, HGFAC, SCNN1A, SGMS2, LAMB3,
LDLR, RNF149, SLC38A2, B4GALT5, PLAU, VTN, NPDC1, CCDC158, AEN, IL6ST, HS3ST1, SLC6A8, UNC5B, ADAM9, GVINP1, CST6, PRNP, IL10RB, RELB, RNF167, GPRC5A, F3, SEMA7A, FOSL2, BMPR1B,
RAET1G, CLK1, INHBA, ACVR1B, GJC1, CPEB3, CRIM1, STC2, TIMP1, EEF1A1, ELL2, OPTN, TMOD2, CDK19, MSMO1, SERPINB8, CLSTN1, F2RL1, QSOX1, ADGRG6, DNAJB9, PTPRS, MAFF

Low expression (98):
- C6orf62 (chromosome 6 open reading frame 62)
- SOX4 (SRY-box transcription factor 4)
- SLC2A4RG (SLC2A4 regulator)
- PARP3 (poly(ADP-ribose) polymerase family member 3)
- TEN1 (TEN1 subunit of CST complex)
- ZSWIM1 (zinc finger SWIM-type containing 1)
- PRR3 (proline rich 3)
- LARP6 (La ribonucleoprotein 6, translational regulator)
- ITGB2 (integrin subunit beta 2)
- ID1 (inhibitor of DNA binding 1)
- SP4 (Sp4 transcription factor)
- TTC31 (tetratricopeptide repeat domain 31)
- ZNF33A (zinc finger protein 33A)
- PIAS4 (protein inhibitor of activated STAT 4)
- LGMN (legumain)
- ODC1 (ornithine decarboxylase 1)
- SLC25A39 (solute carrier family 25 member 39)
- TPGS1 (tubulin polyglutamylase complex subunit 1)
- BOD1 (biorientation of chromosomes in cell division 1)
- AMD1 (adenosylmethionine decarboxylase 1)
- C12orf57 (chromosome 12 open reading frame 57)
- ONECUT3 (one cut homeobox 3)
- TOR1AIP2 (torsin 1A interacting protein 2)
- NPTXR (neuronal pentraxin receptor)
- ABHD18 (abhydrolase domain containing 18)
- GPAT2 (glycerol-3-phosphate acyltransferase 2, mitochondrial)
- PCMTD2 (protein-L-isoaspartate (D-aspartate) O-methyltransferase domain containing 2)
- DNAAF2 (dynein axonemal assembly factor 2)
- ASF1B (anti-silencing function 1B histone chaperone)
- SCPEP1 (serine carboxypeptidase 1)
- DEPDC1 (DEP domain containing 1)
- ZNF627 (zinc finger protein 627)
- ZNF646 (zinc finger protein 646)
- SSNA1 (SS nuclear autoantigen 1)
- SLC25A28 (solute carrier family 25 member 28)
- MRFAP1 (Morf4 family associated protein 1)
- ZNF275 (zinc finger protein 275)
- PRAME (PRAME nuclear receptor transcriptional regulator)
- R3HDM4 (R3H domain containing 4)
- CCDC170 (coiled-coil domain containing 170)
- ZNF557 (zinc finger protein 557)
- SLC35B1 (solute carrier family 35 member B1)
- IRS1 (insulin receptor substrate 1)
- PPT1 (palmitoyl-protein thioesterase 1)
- NACC2 (NACC family member 2)
- S100PBP (S100P binding protein)
- TCTN3 (tectonic family member 3)
- DDT (D-dopachrome tautomerase)
- TGIF1 (TGFB induced factor homeobox 1)
- SMIM12 (small integral membrane protein 12)
- NCOA1 (nuclear receptor coactivator 1)
- RFX7 (regulatory factor X7)
- ODAD2 (outer dynein arm docking complex subunit 2)
- FAM161A (FAM161 centrosomal protein A)
- ZNF675 (zinc finger protein 675)
- SPICE1 (spindle and centriole associated protein 1)
- CDCA7 (cell division cycle associated 7)
- TMEM242 (transmembrane protein 242)
- F8 (coagulation factor VIII)
- ISCA2 (iron-sulfur cluster assembly 2)
- OBSL1 (obscurin like cytoskeletal adaptor 1)
- ZC3H3 (zinc finger CCCH-type containing 3)
- PDCD4 (programmed cell death 4)
- CDT1 (chromatin licensing and DNA replication factor 1)
- FBXL16 (F-box and leucine rich repeat protein 16)
- OTX1 (orthodenticle homeobox 1)
- MEX3C (mex-3 RNA binding family member C)
- ZNF142 (zinc finger protein 142)
- RFLNB (refilin B)
- ZNF770 (zinc finger protein 770)
- NDC80 (NDC80 kinetochore complex component)
- MCM10 (minichromosome maintenance 10 replication initiation factor)
- LYRM1 (LYR motif containing 1)
- NCBP2AS2 (NCBP2 antisense 2 (head to head))
- NIN (ninein)
- DCLRE1A (DNA cross-link repair 1A)
- MGA (MAX dimerization protein MGA)
- CYP24A1 (cytochrome P450 family 24 subfamily A member 1)
- ZNF268 (zinc finger protein 268)
- HMG20B (high mobility group 20B)
- SAPCD2 (suppressor APC domain containing 2)
- DYNC2LI1 (dynein cytoplasmic 2 light intermediate chain 1)
- CDC25B (cell division cycle 25B)
- CTSZ (cathepsin Z)
- COX10 (cytochrome c oxidase assembly factor heme A:farnesyltransferase COX10)
- CDKN1C (cyclin dependent kinase inhibitor 1C)
- NES (nestin)
- NUF2 (NUF2 component of NDC80 kinetochore complex)
- MLPH (melanophilin)
- EGFL7 (EGF like domain multiple 7)
- SERF2 (small EDRK-rich factor 2)
- USP1 (ubiquitin specific peptidase 1)
- SCARA3 (scavenger receptor class A member 3)
- CDC123 (cell division cycle 123)
- WASHC3 (WASH complex subunit 3)
- PRDM4 (PR/SET domain 4)
- RTL6 (retrotransposon Gag like 6)
- CDCA7L (cell division cycle associated 7 like)
